Organism: Homo sapiens
Source: Enrichr library Sciplex Drug Perturbation Signatures 2025
Set type: genes differentially expressed after treatment with a drug or compound
Resource: https://jaspar.elixir.no/

Up-regulated or higher (499):
AAK1 ABCC1 ABCC4 ABHD18 ACADVL ACBD3 ACOT9 ACTN4 ACTR3C ACYP2 ADD3 ADH5 AEBP2 AFDN AFF1 AFF4 AFG1L AHCYL1 AIG1 AKAP9 AMFR ANKIB1 ANKRD26 ANKS3 AOPEP
APLP2 APOBEC3C ARHGAP15 ARHGAP18 ARHGAP21 ARHGAP35 ARHGAP5 ARID1B ASPM ATAD5 ATM ATP2A2 ATP5MG BAZ2B BCAT1 BCR BIRC6 BNIP3L BPTF BRIP1 BRWD1 BTBD7 CADM2 CAMKMT CAMTA1
CANX CAP1 CAPZA1 CAPZA2 CAPZB CATSPERB CBFA2T3 CBL CCDC6 CCDC88A CCDC91 CCT4 CD46 CDC25C CDC42BPA CDK5RAP2 CELF2 CEP350 CEP57 CEP76 CEPT1 CHCHD2 CHD9 CLASP1 CLASP2
CLCN3 CMC4 CMSS1 CNTNAP2 COG4 COG5 CPOX CRADD CREB3L1 CREB3L2 CRKL CRPPA CTDSPL2 CTSB DARS1 DBF4 DCAF6 DDX17 DDX49 DENND5A DFFA DGCR2 DIAPH1 DIMT1 DMD
DNAJC5 DNM2 DOCK11 DOCK8 DYM EEFSEC EHBP1 EIF2S1 EIF3B EIF5B EIPR1 ELF2 ELP4 EMC3 EMP3 ENO1 EP400 EPB41L2 EPC1 ERBIN ERC2 ERCC6L2 ERRFI1 ESYT2 ETFB
ETV5 EXOC4 EXT1 FAF1 FAM13A FAM174B FAM178B FANCA FANCC FANCI FARS2 FBXO42 FBXO5 FCHSD2 FGD6 FLNC FLVCR1 FN1 FNBP1 FNDC3B GABRG3 GALNT10 GALNT5 GARRE1 GBE1
GCLC GEMIN5 GIPR GLRX3 GLUL GMFG GOLGA2 GOLGA4 GOLGB1 GOLM2 GPATCH11 GPATCH2L GRB10 GRB2 GTF3C2 H2AC6 H2BC11 H2BC15 HERC1 HMGA1 HMGCS1 HNRNPA1 HOOK2 HYCC1 IBTK
ICE2 IDH1 IGSF1 IKBKB IKZF1 ITFG1 ITGAV ITGB1 JAK1 JUP KAT6B KDM4B KDM4C KIAA0586 KIAA1958 KIF13A KIF18A KLHDC10 KNTC1 KTN1 LAMTOR4 LDHA LIMD1 LIMS1 LMNA
LNX1 LOC112694756 LPGAT1 LRIF1 LRIG1 LRRFIP1 LYN MACF1 MAN2A1 MAP2K1 MAP2K5 MAP4 MAP4K3 MAPK8 MAPRE2 MAU2 MCUR1 MDM4 MDN1 MED13L MED15 METTL15 MGA MIDN MLLT10
MMP12 MPG MRPL20 MRTFA MSH2 MSI2 MSL2 MTDH MUC5AC MUSK MYH10 MYO3B NAMPT NAP1L4 NASP NBAS NCAM2 NCKAP1 NCOA1 NCOA7 NDC80 NDUFA5 NDUFV1 NEBL NECTIN2
NEDD4 NEK1 NFATC2IP NFE2L1 NGLY1 NKTR NMU NOL4L NOL8 NOSIP NOSTRIN NPLOC4 NR2C2 NRAS NSD2 NT5C2 NUBPL NUMB NUP153 NUP88 OSBPL3 OSBPL9 P2RX1 P4HA1 PAFAH1B2
PANK2 PCDH9 PCMT1 PCSK6 PDE8A PDIA4 PEAK1 PFKFB4 PGK1 PHTF2 PIK3C2A PIK3CB PJA2 PKM PKP4 PLEC PLOD1 PNISR POLR1A POM121 PPHLN1 PPM1E PPP1R12A PPP2CB PPP2R5C
PPP3CB PPP6C PRELID2 PRKCSH PRKRIP1 PRMT1 PRR11 PSMA5 PSMB1 PSME3IP1 PSME4 PTH2R PTK2 PTP4A2 PTPRJ PUM2 PUS7L QKI QSER1 R3HDM2 RAB10 RAB11FIP1 RAB11FIP3 RAB3GAP1 RAD51B
RALGAPA2 RBBP6 RBM19 RBM5 RBM6 RBMX RCL1 RCOR1 RHAG RHOBTB3 RICTOR RNF213 RNF217 RNF24 ROCK2 RORA RPF2 RPL14 RPL32 RPL35A RPL5 RPS11 RPS14 RPS18 RPS23
RPS3 RPS6 RPS6KA5 RTN3 RUNX1 RYBP SARS2 SCLT1 SCN9A SEC14L1 SEC24A SEPTIN6 SERP1 SERPINA2 SESN2 SET SFMBT2 SFPQ SH3BP5 SHQ1 SKI SLC19A1 SLC25A15 SLC25A26 SLC25A36
SLC2A3 SLC30A9 SLC31A1 SLC35E3 SLC39A11 SLC44A5 SLC5A3 SLC6A8 SLC9D1 SMARCC1 SMC4 SMG6 SMG7 SMYD3 SNRPB SNX13 SNX9 SORBS1 SORCS1 SOS1 SPC25 SPIDR SRBD1 SRFBP1 SRGAP2
SSH2 ST6GAL1 STAT5A STK17B STRN STX18 STXBP5 SUPT16H SUPT3H SUSD1 SUZ12 SWI5 SYCP2L TACC1 TAF15 TANGO2 TANGO6 TATDN1 TBK1 TCAIM TCERG1 TCF12 TCF20 TCF7L2 TCTN3
TET1 THOC2 TIAM2 TJP2 TM9SF4 TMCO1 TMED3 TMEM120B TMEM131 TMEM41B TMEM63A TMEM94 TMPO TNPO1 TNPO2 TOMM20 TPGS2 TPI1 TPST2 TRA2A TRIB3 TRIM27 TRIM38 TRPS1 TTC17
TTC28 TTC7B TUBD1 TXNDC12 TYK2 TYW1 UBA2 UBAC1 UBC UBE4A UBR2 UBTF UCHL5 UGGT2 USP20 USP25 USP3 VCP VIM WASHC4 WDFY3 WDR13 WIPF2 WSB1 WWOX
WWP2 XPC XPNPEP3 XPO1 XPO6 XPO7 XRN1 YDJC YIF1B YME1L1 YWHAQ YWHAZ ZBTB20 ZC3H6 ZCCHC7 ZDHHC17 ZKSCAN5 ZNF236 ZNF277 ZNF562 ZNF644 ZNF655 ZNF717 ZNF800

Down-regulated or lower (499):
SLC25A13, EGLN1, SPG11, ATXN10, SFT2D1, SLC1A5, WRN, AMMECR1, APPBP2, SCFD1, PIP5K1A, CENPP, PARD3B, LMO2, HDAC1, HNRNPU, CCT6A, NUDT5, GNGT1, ZNF611, ZDHHC3, ZFPM2, EIF4G1, ITFG2, PRMT3,
KCNQ5, CLSTN1, TBCD, MDC1, MYO19, WDR70, CD44, EXOC6, RABGAP1L, PHF14, AP3D1, HNRNPC, POLR3G, CCAR1, CLIP1, SEMA4B, RRP36, GANAB, SRRM2, SIMC1, TGFBR3, SLC20A1, SIRAL2, HS2ST1, RPL22,
SSR4, TRAK1, GSK3B, SAFB2, MTMR3, ZNF431, ELP3, DNAJC7, TMEM245, USP9X, THRAP3, PLD3, TRIM37, DLG1, PPM1D, FGF13, ELOF1, OS9, PLEKHA5, VMP1, UBE2E1, NSD1, SHTN1, AXIN1, CCND3,
CTBP2, EPS15, CPEB1, LRRFIP2, HMBOX1, GNB1, STON2, ATL2, LAMP2, NAA15, MTHFD2L, BRI3BP, DCAF10, KDM5C, MCAM, YES1, GATAD2B, TIMP1, NUP210, CEP85, MSH6, ARID2, TOP3A, SMARCC2, WTAP,
DSG2, COP1, EIF3H, AFG2A, PHTF1, PFDN1, SP3, TRIR, ZNF804A, HBG2, HP1BP3, GSTO1, ZEB2, ZDHHC14, HBZ, SLC7A6, SUCLG2, FTL, JUND, MTOR, TNIK, FKBP5, WDR26, TAOK1, RPS6KC1,
TAF2, ARID1A, CALR, MEF2C, RELN, LRCH1, PRKAA1, TAF4, ARHGAP6, KIF14, BUB1, ATP2B1, RAB40C, TMEM117, SQLE, FCHO2, SRSF4, SMURF1, HIPK2, GAB2, TFRC, KDM2A, USP12, FBXL20, MTREX,
PTPN7, MACROD1, ADAM10, SYNJ2, CERT1, HBG1, AK3, UBR3, EIF2AK4, NDUFS6, ABL2, RHD, LRBA, BDP1, EDARADD, ZNF280B, ARID4B, GNAI2, CR1L, RBM28, AP2B1, PPIG, GPSM2, LCORL, AMBRA1,
HADHA, EPB41, ADGRE2, ABHD12, RPS6KA1, ATG7, CPEB4, CDC27, BAZ1A, BLTP1, PNPT1, SFTPA2, DEAF1, ZZZ3, RAB3GAP2, SLC20A2, SMG5, DNAJC1, FOXK2, CLOCK, SMCHD1, UCK2, BSG, CBR4, TRIM14,
FDPS, SLC25A21, UBE3D, ZNF609, RERG, DYNC1LI2, IGF2BP1, AGO3, DHDDS, VKORC1L1, TBC1D22A, NOL9, PPP6R2, LASP1, ADGRE5, B2M, SEH1L, CCDC12, ANAPC5, NLRP1, JARID2, EVL, PLCL1, RC3H1, CHPT1,
SLC30A7, GOLPH3, STRIP2, COA1, MIB1, FAM222B, SMIM14, SPRED2, RSBN1L, STT3B, MDM2, FBXW7, HOMER1, SLC39A3, TOP2B, WDR33, TRUB2, RSL1D1, GAPDH, AP3B1, UBAP2L, CSTF3, LIN28B, AHCYL2, MAPK14,
SLC6A6, FAF2, SZRD1, ATAD2B, FBXO28, MBD5, ATP6V1H, TUBB6, TPM3, HSPD1, TCP1, BIN3, RHOA, CDK8, CBFA2T2, MBTD1, GAPVD1, RPS19, LCOR, DSTYK, IL27RA, MEIS2, DIDO1, LYRM4, BRAF,
MAST3, RTN4, NFE2L2, IMMP2L, AFG3L2, FAM184A, TRIM4, PARVB, CYTH3, VAPA, POLH, PPARGC1B, EIF2S3, CCDC14, CSE1L, TAOK3, GCLM, EML4, LPIN1, PFN1, DCAF12, VTI1A, MYO1D, PTPN2, CDK13,
PRKCA, DCTN2, HERC4, TUBGCP2, LTBP1, CDYL, GALNT15, ARL15, NMD3, AK1, COASY, SRPK1, VCL, PRKDC, UBAP1, DENND1A, SBNO2, POLK, XRCC5, UBR4, CSNK1A1, RO60, RBBP5, DLGAP4, RFWD3,
OCIAD1, KANK2, HIP1, LUZP1, TFDP2, ZNF451, EXO1, TRPM7, SIL1, PSMD1, RPLP1, HERC2, PPP3CC, GYPE, USP45, MCPH1, KAZN, KRT8, MCM6, XPO5, HNRNPF, CDC42BPB, OSBP, NBEAL1, ANKRD17,
SCAND3, FADS2, IGF2BP2, EEF1D, GPC5, RNF38, RUFY2, RASSF3, HAUS6, DHX30, RPL30, WASF2, ARF1, ARIH1, CPEB3, PRKAR1B, RAD9A, SLC25A37, AGO2, VWDE, PHYKPL, STAU1, SEPTIN9, ATXN2, UBE4B,
PHC3, ABHD2, GCFC2, ANK3, HSF1, APOE, ADAMTS3, ARL8B, NCOA3, PRKAR2B, IGF1R, CENPC, UBE2J2, VPS37A, GFOD1, PIP5K1B, BMP2K, RBBP4, TLK1, NAA25, TNRC6A, TTF2, FTH1, DIAPH3, GON4L,
RPL15, PHACTR4, NVL, SAMSN1, ARFIP1, TRAPPC9, ZRANB3, SIPA1L1, UVRAG, MLXIP, TRAFD1, UIMC1, EIF4G3, PSMA1, METAP1, OGT, PRRC2B, STAU2, SLCO2B1, GMDS, TBL1X, HS3ST3A1, SSBP3, NSMCE2, KDELR1,
NRF1, VRK1, MVD, ITSN2, SNRNP70, HBE1, NSUN2, WWC2, CA8, MCM4, RPL7A, VPS13D, ANK1, FASTKD1, PSMD14, ST3GAL2, ABHD3, DCUN1D1, TULP4, RAB7A, ECPAS, GALNT2, RACK1, FHIT, ABCA7,
ADGRV1, CCT3, TBCE, STMP1, CUX1, SCD, PKN2, SLC71A2, CFAP251, CUL4A, ZNF718, ATP5MC3, GFM1, USP48, ASAP1, HNRNPA2B1, ZNF106, GTF2IRD1, CNST, CARD11, SDF4, ADGRB3, CDR2, MPZL1, SEC24B,
SPTA1, LONP1, SLC8B1, COMT, ATP13A1, CSNK2A2, HEATR1, RAP1B, MED13, ZFR, MAN1A2, RBM3, ZNF146, HSP90AA1, ADIPOR2, INTS11, VPS51, SOX5, PRKCB, RPL34, PIAS2, YLPM1, MYDGF, USP15

Gene set: K562 PF-3845 10NM 24H
